# AB-43-XJ34_1uM

Organism: Homo sapiens
Source: Harmonizome dataset NIBR DRUG-seq U2OS MoA Box Gene Expression Profiles
Set type: drug perturbation
Association: gene-drug perturbation associations by differential expression of gene following drug perturbation
Measurement: gene expression by RNA-seq

Dose=1uM, (S)-3-(6,8-Dimethylimidazo[1,2-a]pyrazin-2-yl)-7-(3-methylpiperazin-1-yl)-2H-chromen-2-one, splicing modulator targeting RNU1-4, SNRPC, RNU1-3, RNU1-2, RNU1-1 (Novartis, 89655253)

Increased expression (51):
- RPL37 (ribosomal protein L37)
- RPL38 (ribosomal protein L38)
- MT1E (metallothionein 1E)
- RUVBL2 (RuvB like AAA ATPase 2)
- RPS27 (ribosomal protein S27)
- MVP (major vault protein)
- RPS19 (ribosomal protein S19)
- RPL19 (ribosomal protein L19)
- SSR4 (signal sequence receptor subunit 4)
- MT2A (metallothionein 2A)
- RPL13A (ribosomal protein L13a)
- KRT18 (keratin 18)
- RPL18A (ribosomal protein L18a)
- RPL18 (ribosomal protein L18)
- RPLP1 (ribosomal protein lateral stalk subunit P1)
- NME1 (NME/NM23 nucleoside diphosphate kinase 1)
- MRPL24 (mitochondrial ribosomal protein L24)
- COX6A1 (cytochrome c oxidase subunit 6A1)
- RPS15 (ribosomal protein S15)
- FAU (FAU ubiquitin like and ribosomal protein S30 fusion)
- CCNI (cyclin I)
- COX5B (cytochrome c oxidase subunit 5B)
- RPL7A (ribosomal protein L7a)
- RPL36 (ribosomal protein L36)
- UBA52 (ubiquitin A-52 residue ribosomal protein fusion product 1)
- DDX39A (DExD-box helicase 39A)
- S100A6 (S100 calcium binding protein A6)
- SNRPD2 (small nuclear ribonucleoprotein D2 polypeptide)
- CCDC85B (coiled-coil domain containing 85B)
- EIF3D (eukaryotic translation initiation factor 3 subunit D)
- PFDN5 (prefoldin subunit 5)
- RPL35A (ribosomal protein L35a)
- RPS7 (ribosomal protein S7)
- RPL29 (ribosomal protein L29)
- NDUFA3 (NADH:ubiquinone oxidoreductase subunit A3)
- RPL37A (ribosomal protein L37a)
- RPS26 (ribosomal protein S26)
- PSMB6 (proteasome 20S subunit beta 6)
- MZT2B (mitotic spindle organizing protein 2B)
- APRT (adenine phosphoribosyltransferase)
- COX6B1 (cytochrome c oxidase subunit 6B1)
- RPS10 (ribosomal protein S10)
- HSD17B10 (hydroxysteroid 17-beta dehydrogenase 10)
- VPS28 (VPS28 subunit of ESCRT-I)
- TMEM258 (transmembrane protein 258)
- RPL15 (ribosomal protein L15)
- SNRPB (small nuclear ribonucleoprotein polypeptides B and B1)
- NDUFA13 (NADH:ubiquinone oxidoreductase subunit A13)
- RPS18 (ribosomal protein S18)
- TIMMDC1 (translocase of inner mitochondrial membrane domain containing 1)
- C11orf24 (chromosome 11 open reading frame 24)

Decreased expression (48):
TOMM5 DENND5A RPL32 PEPD ID1 NPEPPS COL1A1 SCD HLA-C PDXDC1 SERPINH1 CCDC3 PHF19 FBH1 SEC22A ASAP1 MYEOV PRKDC P4HB XRN2 SNAP23 ITGAV SFTPA2 TIPE1 CALU
APLP1 NOMO2 CYCS DNMT1 CTSL CDH13 MMS19 CENPF DENND1A CPA4 PTCH1 SERPINE1 TMED9 GSN GRN TNS3 FN1 PITPNB ARL6IP1 STAT1 HNRNPA2B1 PDIA4 KNSTRN

Link: https://pubchem.ncbi.nlm.nih.gov/compound/89655253
